Organism: Mus musculus (genes given as human orthologs)
Source: Harmonizome dataset RummaGEO Drug Perturbation Signatures
Set type: drug perturbation
Association: gene-drug perturbation associations by differential expression of gene following drug perturbation
Measurement: gene expression by RNA-seq

Increased expression (27):
- ZNF185 (zinc finger protein 185 with LIM domain)
- PLCL2 (phospholipase C like 2)
- SKAP1 (src kinase associated phosphoprotein 1)
- PSEN2 (presenilin 2)
- FAM237A (family with sequence similarity 237 member A)
- ART4 (ADP-ribosyltransferase 4 (inactive) (Dombrock blood group))
- REXO2 (RNA exonuclease 2)
- ACOT11 (acyl-CoA thioesterase 11)
- OCA2 (OCA2 melanosomal transmembrane protein)
- EYA1 (EYA transcriptional coactivator and phosphatase 1)
- ABCA1 (ATP binding cassette subfamily A member 1)
- EPAS1 (endothelial PAS domain protein 1)
- PGAP2 (post-GPI attachment to proteins 2)
- HNMT (histamine N-methyltransferase)
- RTL4 (retrotransposon Gag like 4)
- SLC16A14 (solute carrier family 16 member 14)
- VCAM1 (vascular cell adhesion molecule 1)
- KLHL29 (kelch like family member 29)
- KCNG4 (potassium voltage-gated channel modifier subfamily G member 4)
- MT3 (metallothionein 3)
- OGDHL (oxoglutarate dehydrogenase L)
- ZNF536 (zinc finger protein 536)
- MCIDAS (multiciliate differentiation and DNA synthesis associated cell cycle protein)
- ARHGEF37 (Rho guanine nucleotide exchange factor 37)
- PRXL2A (peroxiredoxin like 2A)
- COQ8A (coenzyme Q8A)
- IL11RA (interleukin 11 receptor subunit alpha)

Decreased expression (71):
- TRPM6 (transient receptor potential cation channel subfamily M member 6)
- C4orf54 (chromosome 4 open reading frame 54)
- ONECUT2 (one cut homeobox 2)
- LRATD1 (LRAT domain containing 1)
- PLIN4 (perilipin 4)
- CLSTN3 (calsyntenin 3)
- SBSN (suprabasin)
- EPB41L1 (erythrocyte membrane protein band 4.1 like 1)
- AGT (angiotensinogen)
- JARID2 (jumonji and AT-rich interaction domain containing 2)
- RNF180 (ring finger protein 180)
- CDKN2B (cyclin dependent kinase inhibitor 2B)
- OLFM3 (olfactomedin 3)
- CRYGA (crystallin gamma A)
- S100A6 (S100 calcium binding protein A6)
- ADGRA1 (adhesion G protein-coupled receptor A1)
- SCN9A (sodium voltage-gated channel alpha subunit 9)
- CADM4 (cell adhesion molecule 4)
- MDFI (MyoD family inhibitor)
- PLEKHG4 (pleckstrin homology and RhoGEF domain containing G4)
- TSPAN12 (tetraspanin 12)
- HCN4 (hyperpolarization activated cyclic nucleotide gated potassium channel 4)
- RIMS2 (regulating synaptic membrane exocytosis 2)
- TPST2 (tyrosylprotein sulfotransferase 2)
- RPP25 (ribonuclease P/MRP subunit p25)
- NRCAM (neuronal cell adhesion molecule)
- WNT10B (Wnt family member 10B)
- SFRP4 (secreted frizzled related protein 4)
- UBE2QL1 (ubiquitin conjugating enzyme E2 QL1)
- TNC (tenascin C)
- SGMS1 (sphingomyelin synthase 1)
- MUC5B (mucin 5B, oligomeric mucus/gel-forming)
- C2orf80 (chromosome 2 open reading frame 80)
- CRYBB1 (crystallin beta B1)
- BEAN1 (brain expressed associated with NEDD4 1)
- C5 (complement C5)
- CCN5 (cellular communication network factor 5)
- CITED4 (Cbp/p300 interacting transactivator with ED-rich tail 4)
- APBB2 (amyloid beta precursor protein binding family B member 2)
- ATP13A3 (ATPase 13A3)
- NAGS (N-acetylglutamate synthase)
- AMIGO1 (adhesion molecule with Ig like domain 1)
- RUNX2 (RUNX family transcription factor 2)
- PNPO (pyridoxamine 5'-phosphate oxidase)
- S100A4 (S100 calcium binding protein A4)
- NAP1L2 (nucleosome assembly protein 1 like 2)
- PCDHAC1 (protocadherin alpha subfamily C, 1)
- MGST2 (microsomal glutathione S-transferase 2)
- KCNAB3 (potassium voltage-gated channel subfamily A regulatory beta subunit 3)
- PHF20L1 (PHD finger protein 20 like 1)
- TGFA (transforming growth factor alpha)
- USP43 (ubiquitin specific peptidase 43)
- SEMA3D (semaphorin 3D)
- ISLR2 (immunoglobulin superfamily containing leucine rich repeat 2)
- CEMIP (cell migration inducing hyaluronidase 1)
- SH3GL2 (SH3 domain containing GRB2 like 2, endophilin A1)
- CD207 (CD207 molecule)
- SERPINB2 (serpin family B member 2)
- PTGFR (prostaglandin F receptor)
- BTNL2 (butyrophilin like 2)
- WNT4 (Wnt family member 4)
- HYCC1 (hyccin PI4KA lipid kinase complex subunit 1)
- GALNT13 (polypeptide N-acetylgalactosaminyltransferase 13)
- HOMER2 (homer scaffold protein 2)
- NCOA7 (nuclear receptor coactivator 7)
- ABCB1 (ATP binding cassette subfamily B member 1)
- SLC35E2B (solute carrier family 35 member E2B)
- CRYBA4 (crystallin beta A4)
- SNAP91 (synaptosome associated protein 91)
- KCND2 (potassium voltage-gated channel subfamily D member 2)
- OSBPL3 (oxysterol binding protein like 3)

Gene list: GSE200502_0_v_1_testosterone_mouse
ovary control post biol rep strain c57bl/6nhsd age (weeks) time cessation vs ovary biol rep strain c57bl/6nhsd age (weeks) testosterone time (RummaGEO, )
Study: GSE200502
Link: https://rummageo.com/term-search?q=GSE200502
